# cholecalciferol mus musculus gpl339 gse18993 chdir

Organism: Mus musculus
Source: Enrichr library Drug Perturbations from GEO 2014
Set type: genes differentially expressed after treatment with a drug or compound
Resource: http://www.ncbi.nlm.nih.gov/geo/

Up-regulated or higher (323):
Lrfn4, Nav3, Tnc, Jag1, Hnrnpl, Sh2b2, Id4, Mxd1, Msi2, Chd4, Pum2, Inhba, Prrc2c, Prcc, Sf3a2, Ak4, Peg3, Eya1, Col11a1, Actr1b, Sptbn1, Rbmx, AIM1, Slc1a4, Clmb,
Tlr2, Dhx9, Per1, Irf2, Srek1, Atrx, Fam3c, Sox4, Rbbp4, Lama3, Arhgef25, Prpf38b, Ccl2, Thop1, Ramp2, Slc29a2, Dst, Smarca4, Tfap2a, Myh9, Fzd7, Adamts5, Adamts1, Id1, Ints3, Csnk2a1,
Artn, Ss18, Slc16a2, Acvr1b, Ch25h, Dlc1, Irf1, Gadd45g, Gsk3b, Susd6, Sdc4, Dll1, Lifr, Flrt2, Fst, Trim21, Zbtb7c, Rgma, Rflnb, Lrig3, Ehf, Cldn1, Mbnl3, Tmem250, Rhobtb3,
Lipg, Ikbke, Zfp644, Gprin3, Irf2bp2, Map3k2, Ptpa, Rn18s, Pitx1, Dbp, AU018091, Ier2, Dram1, Atp8b4, Timp3, Has2, Plk2, Meis1, 4632427E13Rik, Slc67a2, Itsn2, Tshz1, Ldlrad4, Pten, Rc3h2,
Braf, Hk2, Palld, Adamtsl4, Cytip, Ece1, Phyhip, Osbpl3, Eeig2, Atp7a, Stbd1, Gbp2, Panx3, Egr2, AI646023, Slc52a2, Zfp397, Nfkbie, Krt42, Alcam, Rab30, Parp8, Tpr, Hopx, Cited4,
Pbx1, Ephb4, Nfib, Matr3, Dusp18, Tbx3, Zbed6, Gdpd1, Palmd, Sack1g, Khsrp, Tle3, Cp, Shf, Slc4a7, Ddr1, Ddx6, Pum1, Adpgk, 5730409E04Rik, Hpdl, Il6st, Bicd2, Atp12a, Pi4kb,
Acod1, E130014H10Rik, Tgfb1, Htr4, Slc25a30, Dab2, Zdhhc21, Rgs16, Slc9a5, Entrep1, Cxcl16, Cbx3, Notch1, Kdm6b, Depdc7, Gm10199, Slc7a2, Slc12a2, Preb, Nfia, Ptger4, Cited2, Kctd15, Vldlr, Rdh10,
Usp36, Pcdh7, Nkd2, Nup98, Plcb3, Ahdc1, Zfp385a, D630045J12Rik, Taok1, Zfp871, Tlr4, Kdm2b, Fas, Wfdc12, Srf, Lama4, LOC624295, Relb, Ammecr1, Rbm38, Mapre1, Them5, Myo1c, Hyou1, Lurap1l,
Samd1, Pnpla3, Dag1, Rbfox2, Cpeb2, Nfic, Ier5l, Kctd14, Far1, Plch2, Ptch1, Nat10, Arap2, Serpine1, Abcf1, Myc, Cys1, Cdk12, Pthlh, Grhl3, Tcf3, Il20rb, Il6, Sertad4, Dclk1,
Xist, Rasal2, Atp13a2, Trpv4, Ccnd2, Adm, Smad6, Fbrsl1, Mia3, Pax8, Ccn4, Oaf, Cebpb, Crim1, Sash1, Ggnbp2, E2f2, Dact2, Ccl20, Inpp4b, Alyref2, Septin9, Otub1, Ptk2b, Gm38431,
Fzd1, Socs3, Tsks, Steap4, Flrt3, Actn1, Ptx3, Sesn3, Aldh1a3, Parp4, Pcdh18, Gpr155, Tpm1, Rnf144b, Tfap4, Agpat1, Hcar2, Ints4, Cpd, Kif26b, Slc25a48, Fzd2, Trps1, Nr4a1, Rgs12,
St8sia4, Runx2, Myo10, Ppargc1a, Slc6a9, Snai1, Dlk2, Ccn1, Jade1, Ankrd1, Chchd2l2, Tmem131l, Cd200, Esyt3, Tmprss13, Mbp, Hbegf, Fut9, Lmna, Mgam, Ncaph2, Malat1, Dgkd, Cyp7b1, Pdpr,
Bach1, Snx18, Mat2a, Actb, Clmn, Nfkb2, Zyx, Atp10a, Stat3, Gbp2b, Scn3a, Ehd2, Sema4b, Lpar1, A130040M12Rik, Jade2, Gprc5b, Ca12, Cpsf6, Adgrl2, Ccnd1, Sox9

Down-regulated or lower (119):
- Mindy2 (MINDY lysine 48 deubiquitinase 2)
- Defb1 (defensin beta 1)
- Sema3e (sema domain, immunoglobulin domain (Ig), short basic domain, secreted, (semaphorin) 3E)
- Rassf4 (Ras association (RalGDS/AF-6) domain family member 4)
- Ntn1 (netrin 1)
- Lonrf3 (LON peptidase N-terminal domain and ring finger 3)
- Slc34a2 (solute carrier family 34 (sodium phosphate), member 2)
- Ttc39b (tetratricopeptide repeat domain 39B)
- Antxr2 (anthrax toxin receptor 2)
- Jam2 (junction adhesion molecule 2)
- Zbtb20 (zinc finger and BTB domain containing 20)
- Nfkbia (nuclear factor of kappa light polypeptide gene enhancer in B cells inhibitor, alpha)
- Procr (protein C receptor, endothelial)
- Etnk1 (ethanolamine kinase 1)
- Pgpep1 (pyroglutamyl-peptidase I)
- Pla2g6 (phospholipase A2, group VI)
- Rhpn2 (rhophilin, Rho GTPase binding protein 2)
- Shisa2 (shisa family member 2)
- Pdgfb (platelet derived growth factor subunit B)
- Ceacam1 (CEA cell adhesion molecule 1)
- Robo1 (roundabout guidance receptor 1)
- Mir22hg (Mir22 host gene (non-protein coding))
- Pbp2 (phosphatidylethanolamine binding protein 2)
- Prelp (proline arginine-rich end leucine-rich repeat)
- Crabp2 (cellular retinoic acid binding protein II)
- Nherf1 (NHERF family PDZ scaffold protein 1)
- Nupr1 (nuclear protein transcription regulator 1)
- Rnf152 (ring finger protein 152)
- Dnlz (DNL-type zinc finger)
- Sprr2h (small proline-rich protein 2H)
- Als2cl (ALS2 C-terminal like)
- Lrrc26 (leucine rich repeat containing 26)
- Rassf2 (Ras association (RalGDS/AF-6) domain family member 2)
- Hsph1 (heat shock 105kDa/110kDa protein 1)
- Prmt3 (protein arginine N-methyltransferase 3)
- Apcdd1 (adenomatosis polyposis coli down-regulated 1)
- Glcci1 (glucocorticoid induced transcript 1)
- Kif26a (kinesin family member 26A)
- Ets1 (Ets proto-oncogene 1, transcription factor)
- Egr3 (early growth response 3)
- Steap2 (six transmembrane epithelial antigen of prostate 2)
- Rab17 (RAB17, member RAS oncogene family)
- Gpr137b (G protein-coupled receptor 137B)
- Cbs (cystathionine beta-synthase)
- Cldn23 (claudin 23)
- Csta1 (cystatin A1)
- Hbs1l (Hbs1-like (S. cerevisiae))
- Metrnl (meteorin, glial cell differentiation regulator-like)
- Mlph (melanophilin)
- Medag (mesenteric estrogen dependent adipogenesis)
- Smox (spermine oxidase)
- Gne (glucosamine (UDP-N-acetyl)-2-epimerase/N-acetylmannosamine kinase)
- Tmem86a (transmembrane protein 86A)
- Foxa2 (forkhead box A2)
- Arg2 (arginase type II)
- Dio2 (deiodinase, iodothyronine, type II)
- Klk6 (kallikrein related-peptidase 6)
- Acp3 (acid phosphatase 3)
- Ddit4 (DNA-damage-inducible transcript 4)
- Cldn4 (claudin 4)
- Il1a (interleukin 1 alpha)
- Tmprss2 (transmembrane protease, serine 2)
- A930018M24Rik (RIKEN cDNA A930018M24 gene)
- Gprc5a (G protein-coupled receptor, family C, group 5, member A)
- Grk5 (G protein-coupled receptor kinase 5)
- Pim3 (Pim3, proto-oncogene, serine/threonine kinase)
- Irf2bpl (interferon regulatory factor 2 binding protein-like)
- Tns4 (tensin 4)
- Rmdn2 (regulator of microtubule dynamics 2)
- Parm1 (prostate androgen-regulated mucin-like protein 1)
- Pdlim2 (PDZ and LIM domain 2)
- Gpsm1 (G-protein signalling modulator 1 (AGS3-like, C. elegans))
- Atp13a5 (ATPase type 13A5)
- Mafb (MAF bZIP transcription factor B)
- Srgap3 (SLIT-ROBO Rho GTPase activating protein 3)
- Ugt1a6a (UDP glucuronosyltransferase 1 family, polypeptide A6A)
- Adgra1 (adhesion G protein-coupled receptor A1)
- Tgfbr3 (transforming growth factor, beta receptor III)
- Ror1 (receptor tyrosine kinase-like orphan receptor 1)
- Gsr (glutathione reductase)
- Cx3cl1 (C-X3-C motif chemokine ligand 1)
- Pla2g4b (phospholipase A2, group IVB (cytosolic))
- Atosb (atos homolog B)
- Lratd1 (LRAT domain containing 1)
- Ceacam2 (CEA cell adhesion molecule 2)
- Dexi (dexamethasone-induced transcript)
- Bmpr1b (bone morphogenetic protein receptor, type 1B)
- Tgm2 (transglutaminase 2, C polypeptide)
- Sdcbp2 (syndecan binding protein (syntenin) 2)
- Tfcp2l1 (transcription factor CP2-like 1)
- Gdi2 (GDP dissociation inhibitor 2)
- Rassf5 (Ras association (RalGDS/AF-6) domain family member 5)
- Cpeb4 (cytoplasmic polyadenylation element binding protein 4)
- Pstpip2 (proline-serine-threonine phosphatase-interacting protein 2)
- Jdp2 (Jun dimerization protein 2)
- Fat4 (FAT atypical cadherin 4)
- Mctp2 (multiple C2 domains, transmembrane 2)
- Il33 (interleukin 33)
- Gdpd5 (glycerophosphodiester phosphodiesterase domain containing 5)
- Ttc7b (tetratricopeptide repeat domain 7B)
- Cmklr1 (chemerin chemokine-like receptor 1)
- Slc6a2 (solute carrier family 6 (neurotransmitter transporter, noradrenalin), member 2)
- 1110002E22Rik (RIKEN cDNA 1110002E22 gene)
- Nrp1 (neuropilin 1)
- Osr1 (odd-skipped related transcription factor 1)
- Gdnf (glial cell line derived neurotrophic factor)
- F13a1 (coagulation factor XIII, A1 subunit)
- Plet1 (placenta expressed transcript 1)
- Sprr2a1 (small proline-rich protein 2A1)
- Krt4 (keratin 4)
- Nrip1 (nuclear receptor interacting protein 1)
- Shpk (sedoheptulokinase)
- Vstm5 (V-set and transmembrane domain containing 5)
- Pitpnc1 (phosphatidylinositol transfer protein, cytoplasmic 1)
- Ctns (cystinosis, nephropathic)
- Hlf (HLF transcription factor, PAR bZIP family)
- Mdfi (MyoD family inhibitor)
- Insig2 (insulin induced gene 2)
- Ccng2 (cyclin G2)

Study: GSE18993
